Organism: Homo sapiens
Source: Harmonizome dataset NIBR DRUG-seq U2OS MoA Box Gene Expression Profiles
Set type: drug perturbation
Association: gene-drug perturbation associations by differential expression of gene following drug perturbation
Measurement: gene expression by RNA-seq

Increased expression (9):
HDAC5 RPS19 RPL35 MYL6 RPLP2 RPS3 EIF3K GUK1 PCDHAC1

Decreased expression (3):
- HNRNPDL (heterogeneous nuclear ribonucleoprotein D like)
- METAP1 (methionyl aminopeptidase 1)
- DGCR2 (DiGeorge syndrome critical region gene 2)

Gene list: AA-98-PM63_10uM
Dose=10uM, Levodopa, Dopamine Precursors targeting DRD1, DRD2, DRD3, DRD4, DRD5 (Novartis, 6047)
Link: https://pubchem.ncbi.nlm.nih.gov/compound/6047
